Organism: Homo sapiens
Source: Enrichr library LINCS L1000 Chem Pert
Set type: genes differentially expressed after treatment with a drug or compound
Resource: https://clue.io/

Up-regulated or higher (71):
- PXDC1 (PX domain containing 1)
- MICALL1 (MICAL like 1)
- COL11A1 (collagen type XI alpha 1 chain)
- ARFRP1 (ARF related protein 1)
- ZNRF4 (zinc and ring finger 4)
- ZNHIT1 (zinc finger HIT-type containing 1)
- BHMT (betaine--homocysteine S-methyltransferase)
- CPA4 (carboxypeptidase A4)
- BBIP1 (BBSome interacting protein 1)
- ZRSR2 (zinc finger CCCH-type, RNA binding motif and serine/arginine rich 2)
- ARHGAP28 (Rho GTPase activating protein 28)
- PLXDC1 (plexin domain containing 1)
- RITA1 (RBPJ interacting and tubulin associated 1)
- PLXNA1 (plexin A1)
- EHD1 (EH domain containing 1)
- ZSCAN16 (zinc finger and SCAN domain containing 16)
- HAGH (hydroxyacylglutathione hydrolase)
- SDHB (succinate dehydrogenase complex iron sulfur subunit B)
- EHD2 (EH domain containing 2)
- PLS3 (plastin 3)
- ZPBP (zona pellucida binding protein)
- PLP1 (proteolipid protein 1)
- ATP6V1C1 (ATPase H+ transporting V1 subunit C1)
- HBB (hemoglobin subunit beta)
- FXR1 (FMR1 autosomal homolog 1)
- CSF3R (colony stimulating factor 3 receptor)
- ATP6V0E1 (ATPase H+ transporting V0 subunit e1)
- HABP4 (hyaluronan binding protein 4)
- ZNF93 (zinc finger protein 93)
- MBOAT7 (membrane bound acylglycerophosphatidylinositol O-acyltransferase MBOAT7)
- BRCA1 (BRCA1 DNA repair associated)
- MNAT1 (MNAT1 component of CDK activating kinase)
- AASS (aminoadipate-semialdehyde synthase)
- GTPBP4 (GTP binding protein 4)
- LSM14A (LSM14A mRNA processing body assembly factor)
- SIKE1 (suppressor of IKBKE 1)
- GPX3 (glutathione peroxidase 3)
- ZP2 (zona pellucida glycoprotein 2)
- EXOSC2 (exosome component 2)
- CCL25 (C-C motif chemokine ligand 25)
- C5 (complement C5)
- SPPL2B (signal peptide peptidase like 2B)
- DHTKD1 (dehydrogenase E1 and transketolase domain containing 1)
- SSTR3 (somatostatin receptor 3)
- TBC1D31 (TBC1 domain family member 31)
- CYP2A7 (cytochrome P450 family 2 subfamily A member 7)
- RRP12 (ribosomal RNA processing 12 homolog)
- HEBP2 (heme binding protein 2)
- DDX17 (DEAD-box helicase 17)
- STUB1 (STIP1 homology and U-box containing protein 1)
- CDK5R1 (cyclin dependent kinase 5 regulatory subunit 1)
- FGA (fibrinogen alpha chain)
- ZNF839 (zinc finger protein 839)
- SLC38A6 (solute carrier family 38 member 6)
- PRX (periaxin)
- TMCO1 (transmembrane and coiled-coil domains 1)
- BBS4 (Bardet-Biedl syndrome 4)
- CCHCR1 (coiled-coil alpha-helical rod protein 1)
- ZNF84 (zinc finger protein 84)
- CIRBP (cold inducible RNA binding protein)
- ASMT (acetylserotonin O-methyltransferase)
- COCH (cochlin)
- BFSP1 (beaded filament structural protein 1)
- GARRE1 (granule associated Rac and RHOG effector 1)
- PTMA (prothymosin alpha)
- ERC2 (ELKS/RAB6-interacting/CAST family member 2)
- LHCGR (luteinizing hormone/choriogonadotropin receptor)
- TPD52L2 (TPD52 like 2)
- ABCA4 (ATP binding cassette subfamily A member 4)
- SLC22A1 (solute carrier family 22 member 1)
- ARSL (arylsulfatase L)

Down-regulated or lower (54):
ABR, AFF1, AGER, AGRN, ALDOA, ALOX5AP, ART3, ASB8, BTBD7, BTF3P11, CA3, CALCB, CD24, CDC14B, CDH4, CHD7, CIB2, CLEC1B, CSNK1A1, CYLD, DHX29, DYNC1LI2, ERG, FAM53B, FOXM1,
GMDS, HNRNPH2, IDUA, IFT122, IFT81, IMPG1, KCNJ1, KDELR2, LARP1, LDB3, LGI1, LHFPL6, MISP, MPP3, NR2E3, NRCAM, OR10J1, OR1D2, POLD4, PREPL, PSMD4, PTPRK, PTPRO, PVALB, PVR,
RNH1, SPATA6, SYNRG, TCF12

Gene set: CPC012 HA1E 6H-BRD-K66426634-10.0
